Compound: oxantel
Species: Homo sapiens
Database: DSigDB
Evidence: expression signature from Connectivity Map microarrays

Up in HL60 cells (1):
NXT2

Up in PC3 cells (3):
- CYP1B1 (cytochrome P450 family 1 subfamily B member 1)
- SCARB2 (scavenger receptor class B member 2)
- SKP2 (S-phase kinase associated protein 2)
